Organism: Mus musculus
Source: Enrichr library Gene Perturbations from GEO
Set type: genes differentially expressed after knockdown, knockout, mutation or overexpression of the named gene
Resource: http://www.ncbi.nlm.nih.gov/geo/

Up-regulated or higher (228):
Irf6, Or13p5, Etnppl, Actl7a, 4930481A15Rik, 4931408D14Rik, Tff3, 2900064B16Rik, Tmem52b, Elovl3, Tmem39a, Or2y14, Pcp4, Pou5f1, Or6c3, Sp5, 4633401B06Rik, 1700067K01Rik, Sgk2, Usp36, 4921534H16Rik, Fam13a, Fam25a, Crybg3, Unc93a,
Nkpd1, Dbpht2, Gm15247x, Cenpi, Wnk4, Bcl6, Rnf148, Reg3g, Cstad, Sspo, Samd4b, A030001D20Rik, Prrt1, Svs5, Cd209e, Asns, Gpx2, Rnf145, Slc13a4, Zbtb39, Or2l13, AI661453, Frrs1, Slc22a12, Csmd2os,
Ppp1r3g, Hsbp1l1, Gdf15, Ffar2, Crygd, Id1, Setdb2, Zp3r, Rnf152, Nr4a1, Rtp2, Nlrp4a, Dusp10, Or56b2, Nxf2, Fbrsl1, Trim46, Tmem59l, R74862, Rnf43, Gm4262, Acr, Zfp383, Ddc, Slc25a18,
Rpia, Or5p79, Zfp704, Scd3, Or8g2b, 9230112J17Rik, Or8s10, Or3a1, Hbq1b, Lat, Mir100hg, Ca3, Drgx, A630031M23Rik, Gm9801, Rpl22l1, Defb3, Ndufb3, OLFR43, Atp6v1e2, Ftx, Mthfd1l, 4930591A17Rik, Gfer, Vasn,
Ddx25, Mc1r, Or51f23b, Gm9767, Birc3, Sertad3, 9630019E01Rik, Sry, Or10j7, Gm10401, Spsb3, Hcn3, Psma5, Or2a54, Fst, 4930463O16Rik, Dbp, Or2bd2, Krtap19-9a, Ptpn18, 1700110I01Rik, Magea7-ps, Klra23, Tiam2, Klf10,
Or51q1c, Mpo, Bach2, Eln, H1f4, Shd, Ahr, Cabyr, Rpl27, Ppp1r42, Pitpnm1, 5730521K06Rik, C030005H24Rik, 4933424G05Rik, Or6z5, H4c14, S100a9, 6330411D24Rik, Gdf3, Pkmyt1, H4c9, Vegfd, Htra1, Adh6-ps1, Marchf10,
Or14j6, Or5k3, Adamts7, Adam8, 4930449E01Rik, Htr5a, Trib3, Stk33, Adgrf1, Or2g7, Hsd3b4, Inhbe, Prkd3, Fbxo27, Rpl30, Sucnr1, Hmg20b, Pisd-ps3, Krt71, Cyp2w1, Sprr2g, Nupr1, Fign, Pdilt, Amd2,
Col9a2, Angptl8, Ly6g5b, Or14j7, Gm4736, 1700120E14Rik, Zc3h8, Irf2, Sp7, Stac3, Gna15, Mesp2, AI426330, Pcp4l1, Irx6, Gpr179, Phgdh, Acd, Cfd, Atp11c, Jade1, Or5m5, Ehmt1, Rec114, Fam72a,
Prkaa2, 4930519P11Rik, Tbc1d16, Gnrh1, Klk4, Syce3, Ctsg, Frg1, Tulp1, Noxred1, Ifnab, Amigo1, Trim55, Fev, Gucy1b2, BC030867, Flywch2, Smarca5-ps, Sox15, Tff1, Or2ag15, Hsd3b5, Fgf21, Cyp7b1, Crybb1,
Kcnd3, Zfp687, Tgm1

Down-regulated or lower (372):
Mreg, Sult1e1, Vgll4, B230319C09Rik, Rrm2, Nfyc, Npn2, Gngt2, Wsb1, Edn2, Fn1, Prph2, Adsl, Srp68, Hao2, 1700095B10Rik, Bpifa5, Cox6b2, Serpina4-ps1, Gfra1, B230110C06Rik, Or8g18, Cap1, Lrrtm1, Tcim,
Smpd3, Lhb, Or8c8, Tle5, Myh9, Hsp90ab1, Kcnk5, Lurap1l, Abhd1, Plod1, U2af2, Il1r1, 9630023C09Rik, Pgm3, LOC269472, Ube2l6, Ldhal6b, Or6b6, Tll2, Calr4, Ift57, Slc60a2-ps1, Or5g27, Faap24, Btrc,
Or13p4, Sae1, Ftdc2, Nags, Zdhhc18, Usp17lc, Slc16a5, Gadd45g, C4a, St8sia2, Apoa4, Uck1, Dvl3, Ear7, Iho1, Cnr2, E130201H02Rik, Dusp26, Hjv, Aldh1b1, Tie1, Or5p64, Ugt1a9, C1qb, Cyp2b9,
Orc1, Ttc24, Mt1, Ccl6, Lce1a1, Smpd2, Dync1li1, Igfbp4, Akr1c18, Cnksr2, Cyp8b1, Erich5, Usp5, Xdh, Eno1, Gpaa1, Irak2, Lcn12, Actc1, BC023105, Neu3, Eef2, Ngb, Lpin1, Or10d1b,
Or5d47, Card14, Mc5r, Snrpn, Dnajc5b, H1f0, Habp2, Cdk5r2, Clec12b, A230083N12Rik, Xpnpep1, Spink10, Cyp26a1, Slc10a2, Otog, Mlf2, Tcl1b3, Mchr1, Steap4, Magee1, Cacng8, Ccdc57, Cd200, Arhgef26, Cubn,
BC025446, Gm9806, Tgm2, Rdh18-ps, Lcn2, Klrd1, Arfgap2, Ppm1n, Arf5, Col6a5, Acnat2, Ppp1r14a, Slc22a29, Or6z1, Pi16, Cyp4f39, C1rb, Cenpt, Slc20a2, Or8d1b, Mcm2, Pnliprp1, Map1b, Kmo, Phlda1,
Vac14, Sephs2, Ttc39a, Pcdhga7, Xlr5a, 4930511A02Rik, Tubb2b, Mfsd2a, Vsig4, Ddb1, Sts, F8, Nup62, Ergic3, Creb3l1, Btnl10, Or5w15, Atp12a, Dnmbp, Cish, Dusp14, Alox12e, Scara5, Or4f47, Rn18s,
Shb, Arl4d, Rian, Apobec2, Ldhc, Or5p51, Gm5591, Fcgr4, Eps8l3, Vmn1r201, Ap1ar, Kctd12, Fads6, Magea6, Fer1l4, Vmn2r90, Pde2a, Grin2c, Fkbp5, Gltd3, Ptdss2, Pim3, Adgrl4, Gprc5d, Bmal1,
Rogdi, Rars1, Abcf1, Fgf1, Alas1, Abhd16a, Spred3, Adap1, Kat2a, C230066G23Rik, Flt4, Gm5347, Nrn1l, Tmed4, Capza1, C1qa, Cysltr2, Serpina3n, Tmt1a2, Kcnk13, Hmgn2, Sulf1, Ifitm5, Usp17la, Cyp26b1,
Scrt2, Cenpb, Nrg3os, Itih1, Glrx, Kcnq4, Or5e1, Baiap2, 5930427J20Rik, Defb11, Cyp2b13, Eftud2, Cyp4a10, H2bw2, Lrrc59, Layn, Vinac1, Wasf1, Oit3, Atp10d, Lrg1, Fads1, Actg2, Or5w17, D030051J21Rik,
Ceacam3, Mc4r, Dcaf4, Ism1, Pip5k1c, Fxr2, Irf2bp1, Cyp4a31, Aspscr1, Acer2, Kcne2, Tfap2e, Igsf23, Ppif, Pigz, 4930448O17Rik, Nlrp2, Zscan2, Pex26, Spata19, Abca3, Rnase2a, Armcx6, Or5p80, Kif3b,
H2-T13, Foxf1, Myc, Col22a1, Madcam1, Casp14, Eif5a, Rcan2, L1cam, Ccdc33, Klc2, Gdpd3, 1700018L02Rik, Vmn1r79, Eif4ebp3, Ggcx, Lars2, Gm7969, Fez2, Bhmt, Cidea, Nrm, Taar2, Stxbp2, Xlr4b,
Defb8, Lrrc66, Emilin2, Atp6ap1, Saa1, Saa2, Atad3a, Saa3, Kcnip1, Or51a43, Cyp2a22, Apcs, Cdkn1a, Cyp27a1, Acot2, Gpr160, Jpt1, Fzd4, Obp2a, Crxos, Mvp, Dynlt1b, Cyp2b10, Akt2, Fcgr3,
BC100530, Rmdn3, Arih2, Rab4b, B3galt6, Hebp2, Or55b4, Xlr3c, Ccnj, Rhbdf2, 4921522E08Rik, Tspo2, Pierce1, H2-D4, Or5k14, Nipal1, Rnd2, Or4c113, Slc45a3, Ctrb1, Grin2d, 1810053B23Rik, Gphr, Pla2g7, Gm15688,
Hivep1, Pdzph1, Mvk, Slc13a3, Csf3r, Gna12, Or6ae1, Ccnb1ip1, Gm2a, Cebpa, Qsox1, 4930415C11Rik, Phyhip, Itih4, Spmip8, Or8a1b, Mbd3, Sult1c1, Raet1e, Foxq1, Slc43a1, Treh

Gene set: Nanog OE mouse GSE48370 sample 2979
Study: GSE48370
